Organism: Homo sapiens
Source: Harmonizome dataset LINCS L1000 CMAP Signatures of Differentially Expressed Genes for Small Molecules
Set type: small molecule perturbation
Association: gene-small molecule associations by differential expression of gene following small molecule perturbation
Measurement: gene expression by L1000 assay

Increased expression (49):
ATF3, DDIT4, JAG1, EREG, XIST, MAFF, GRB10, IFRD1, GPNMB, CXCL11, ASNS, FGFR1, NUP58, ATP2B4, MTHFD2, CD52, LRIG1, GEM, CD9, MT1M, PEA15, TMEM158, TFPI2, HIVEP1, TRIB3,
PPM1B, F11R, CTBP2, GAL, GREM1, SERPINE1, CXCL10, LMO3, ABCC4, MX1, NIBAN1, GARS1, HMGCS1, YARS1, CPA3, PWP1, FCER1A, SIK1, IDO1, DPT, MME, 1060P11.3, IER3, MT1E

Decreased expression (40):
- ABCG2 (ATP binding cassette subfamily G member 2 (JR blood group))
- ACOX2 (acyl-CoA oxidase 2)
- AMDHD2 (amidohydrolase domain containing 2)
- ANK3 (ankyrin 3)
- ANXA6 (annexin A6)
- BIRC5 (baculoviral IAP repeat containing 5)
- BRCA1 (BRCA1 DNA repair associated)
- CASP2 (caspase 2)
- CCNA2 (cyclin A2)
- CDC25B (cell division cycle 25B)
- CDKN1B (cyclin dependent kinase inhibitor 1B)
- CEBPA (CCAAT enhancer binding protein alpha)
- CENPA (centromere protein A)
- CRYAB (crystallin alpha B)
- CTSH (cathepsin H)
- CX3CR1 (C-X3-C motif chemokine receptor 1)
- DCXR (dicarbonyl and L-xylulose reductase)
- DKK1 (dickkopf Wnt signaling pathway inhibitor 1)
- EFNA1 (ephrin A1)
- GPX3 (glutathione peroxidase 3)
- HSPA1A (heat shock protein family A (Hsp70) member 1A)
- IKZF1 (IKAROS family zinc finger 1)
- KRT19 (keratin 19)
- MARCKS (myristoylated alanine rich protein kinase C substrate)
- MEF2C (myocyte enhancer factor 2C)
- PLK1 (polo like kinase 1)
- PROM1 (prominin 1)
- QPRT (quinolinate phosphoribosyltransferase)
- REEP1 (receptor accessory protein 1)
- RHOBTB3 (Rho related BTB domain containing 3)
- RPL37A (ribosomal protein L37a)
- SLC2A10 (solute carrier family 2 member 10)
- SORBS3 (sorbin and SH3 domain containing 3)
- SPINK2 (serine peptidase inhibitor Kazal type 2)
- STXBP2 (syntaxin binding protein 2)
- SULT1A1 (sulfotransferase family 1A member 1)
- TF (transferrin)
- TP53 (tumor protein p53)
- UCP2 (uncoupling protein 2)
- UGT2B28 (UDP glucuronosyltransferase family 2 member B28)

Gene set: BRD-K08502430_-666_HEPG2_6.0_h_10.0_um
